# guanfacine-5621

Organism: Homo sapiens
Source: Harmonizome dataset CMAP Signatures of Differentially Expressed Genes for Small Molecules
Set type: small molecule perturbation
Association: gene-small molecule associations by differential expression of gene following small molecule perturbation
Measurement: gene expression by microarray

Increased expression (98):
MYL3, TAAR2, WDR62, MAOB, NOTCH3, FHL1, KIF13A, CCL24, RPS6KA6, MUC5B, RND1, EVA1B, SERHL2, SLC24A1, WDR55, LAMP1, KIT, IL24, FGF13, MAP2K7, SCNN1B, GABBR2, TRO, IFFO1, LILRA6,
IL1RAP, SIGLEC8, SLC2A5, CLTA, DNAI2, SYN2, EDNRB, NEFM, ITIH5, KRT83, RAPGEF5, PAPPA2, WSCD1, H2AC13, APOBEC2, OR10H1, MC5R, L3MBTL1, FBXO41, AIM2, MIOS, CYP2C9, MAOA, FRS3, SPON2,
ANKRD1, CXCL8, ZNF230, ENTPD3, PRX, AP3B2, TPSG1, CCL22, TAS2R4, PCDHB12, ASAP3, LIM2, DCT, TFDP3, DBH, UCHL1, FPR1, DCBLD2, PDCD2, ZMIZ2, ITGB3, CHRNA4, LRRC8B, DYNC1LI2, TAPBP,
AMH, EPB41, NEK9, SLC30A3, CLCN7, PCSK6, NDUFA2, VWA5A, RMND5A, SEMA5A, APOBEC1, TAF6L, ADGB, DAB2, SRSF5, SIT1, CXCR2, PLXNB3, STK11, PTGDR2, TUBB2B, PLXNC1, PENK

Decreased expression (99):
- POM121 (POM121 transmembrane nucleoporin)
- PDE8B (phosphodiesterase 8B)
- SIX1 (SIX homeobox 1)
- VPS11 (VPS11 core subunit of CORVET and HOPS complexes)
- MNX1 (motor neuron and pancreas homeobox 1)
- SLC38A12 (solute carrier family 38 member 12)
- CYP4F11 (cytochrome P450 family 4 subfamily F member 11)
- ADTRP (androgen dependent TFPI regulating protein)
- PDE6C (phosphodiesterase 6C)
- USP5 (ubiquitin specific peptidase 5)
- RABL6 (RAB, member RAS oncogene family like 6)
- PNPLA6 (patatin like domain 6, lysophospholipase)
- TMEM53 (transmembrane protein 53)
- BAHCC1 (BAH domain and coiled-coil containing 1)
- DNAJA4 (DnaJ heat shock protein family (Hsp40) member A4)
- ZNF711 (ZFX family zinc finger ZNF711)
- UBXN6 (UBX domain protein 6)
- PCDHB13 (protocadherin beta 13)
- SLIT2 (slit guidance ligand 2)
- ODAD2 (outer dynein arm docking complex subunit 2)
- RNF125 (ring finger protein 125)
- GAMT (guanidinoacetate N-methyltransferase)
- ZBTB33 (zinc finger and BTB domain containing 33)
- IQSEC2 (IQ motif and Sec7 domain ArfGEF 2)
- H3C2 (H3 clustered histone 2)
- ZNF701 (zinc finger protein 701)
- CES3 (carboxylesterase 3)
- CDK3 (cyclin dependent kinase 3)
- HTR1E (5-hydroxytryptamine receptor 1E)
- TRAPPC11 (trafficking protein particle complex subunit 11)
- GJA8 (gap junction protein alpha 8)
- SPSB1 (splA/ryanodine receptor domain and SOCS box containing 1)
- SLC3A1 (solute carrier family 3 member 1)
- SMIM14 (small integral membrane protein 14)
- ELOA2 (elongin A2)
- AUTS2 (activator of transcription and developmental regulator AUTS2)
- LINC00597 (long independently transcribed non-coding RNA 597)
- AMT (aminomethyltransferase)
- GMPR (guanosine monophosphate reductase)
- EPN1 (epsin 1)
- DOK5 (docking protein 5)
- KANSL1L (KAT8 regulatory NSL complex subunit 1 like)
- PODXL2 (podocalyxin like 2)
- RHBDF2 (rhomboid 5 homolog 2)
- CCDC71 (coiled-coil domain containing 71)
- OVOL1 (ovo like transcriptional repressor 1)
- SGCG (sarcoglycan gamma)
- SSTR4 (somatostatin receptor 4)
- DSPP (dentin sialophosphoprotein)
- ZNF34 (zinc finger protein 34)
- TCHH (trichohyalin)
- F2R (coagulation factor II thrombin receptor)
- FILIP1L (filamin A interacting protein 1 like)
- ARPIN (actin related protein 2/3 complex inhibitor)
- S100A2 (S100 calcium binding protein A2)
- CIDEB (cell death inducing DFFA like effector b)
- BTF3P11 (basic transcription factor 3 pseudogene 11)
- TUBA3C (tubulin alpha 3c)
- OR1G1 (olfactory receptor family 1 subfamily G member 1)
- PPT2 (palmitoyl-protein thioesterase 2)
- TAGLN (transgelin)
- CHST8 (carbohydrate sulfotransferase 8)
- SNAPC2 (small nuclear RNA activating complex polypeptide 2)
- TRABD (TraB domain containing)
- ADAP2 (ArfGAP with dual PH domains 2)
- H4C5 (H4 clustered histone 5)
- ZNF286A (zinc finger protein 286A)
- SRD5A3 (steroid 5 alpha-reductase 3)
- ZNF250 (zinc finger protein 250)
- SULT4A1 (sulfotransferase family 4A member 1)
- KIAA0319L (KIAA0319 like)
- PTTG3P (pituitary tumor-transforming 3, pseudogene)
- HAMP (hepcidin antimicrobial peptide)
- IL2 (interleukin 2)
- GNA15 (G protein subunit alpha 15)
- RHOBTB2 (Rho related BTB domain containing 2)
- TAB1 (TGF-beta activated kinase 1 (MAP3K7) binding protein 1)
- CPNE7 (copine 7)
- BMP4 (bone morphogenetic protein 4)
- FADS2 (fatty acid desaturase 2)
- ZCWPW1 (zinc finger CW-type and PWWP domain containing 1)
- LAMP3 (lysosome associated membrane protein 3)
- ZNF442 (zinc finger protein 442)
- SUN2 (Sad1 and UNC84 domain containing 2)
- ETV6 (ETS variant transcription factor 6)
- RNF39 (ring finger protein 39)
- CRLF1 (cytokine receptor like factor 1)
- FAM120C (family with sequence similarity 120 member C)
- ZNF532 (zinc finger protein 532)
- TAF4B (TATA-box binding protein associated factor 4b)
- GAREM1 (GRB2 associated regulator of MAPK1 subtype 1)
- ACAD10 (acyl-CoA dehydrogenase family member 10)
- S100A9 (S100 calcium binding protein A9)
- KCNK12 (potassium two pore domain channel subfamily K member 12)
- PRF1 (perforin 1)
- HDAC5 (histone deacetylase 5)
- KCTD17 (potassium channel tetramerization domain containing 17)
- MATK (megakaryocyte-associated tyrosine kinase)
- TBC1D31 (TBC1 domain family member 31)
